Organism: Mus musculus
Source: PTMsigDB
Category: sites that change under a treatment, curated by PhosphoSitePlus

Proteins with sites that go up (10):
- Akt1 (Akt serine/threonine kinase 1): S473 up; PMID 20679199, 17045205, 15930121, 16962653, 17052453, 16338928 and 6 more
- Bad (BCL2-associated agonist of cell death): S112 up; S136 up; PMID 16767165, 11723239, 14670836, 16916597
- Cfl1 (cofilin 1, non-muscle): S3 up; PMID 15199148, 22918940
- Eif4ebp1 (eukaryotic translation initiation factor 4E binding protein 1): T45 up; T36 up; PMID 16962653, 21962509
- Mapk1 (mitogen-activated protein kinase 1): T183 up; Y185 up; PMID 15199148, 11296227, 16763566, 15930121, 12604616, 19176526 and 2 more
- Mapk3 (mitogen-activated protein kinase 3): T203 up; Y205 up; PMID 15199148, 11296227, 16763566, 15930121, 12604616, 18922468 and 2 more
- Npm1 (nucleophosmin 1): T198 up; PMID 17015463, 19933848, 19561638
- Rb1 (RB transcriptional corepressor 1): S800 up; S804 up; PMID 17045205, 15315760
- Rps6 (ribosomal protein S6): S235 up; S236 up; S240 up; S244 up; PMID 16763566, 15060135, 21962509, 15485918, 24806451
- Stat3 (signal transducer and activator of transcription 3): S727 up; PMID 14617800, 11226159

Signature: SERUM
